Gene set: 3-Acetamidophenol-700 mg/kg in Corn Oil-Rat-Kidney-5d
Species: Rattus norvegicus
Database: Enrichr library DrugMatrix
Set type: genes differentially expressed in rat or human cells and tissues after a compound
Resource: https://ntp.niehs.nih.gov/drugmatrix/

Up-regulated or higher (267):
Rabl6, Ibsp, Loxl2, Mxd4, Ahdc1, Yme1l1, Atp2b1, Mdc1, Rpp25l, Lman1, Abtb2, Camk2n1, Rbms3, Nr2f2, Slc25a30, Mrpl28, Trappc5, Homer2, Msi2, Nlgn2, Cxxc5, Jmjd1c, Desi2, Mterf4, Vdr,
Fth1, Tnf, Glul, Alpk3, Nf1, Pcmtd2, Zdhhc3, Cdk19, Mrpl43, Ttc9c, Ints13, Spon1, Dst, Tpp1, Ghdc, Ccdc86, Wdr37, Rab8b, Wdfy1, Hrg, Anp32a, Klf9, Fyttd1, LOC682217, Med1,
Sppl2a, Avpr2, Gadd45a, Vapb, Mmp2, Rbm25l1, Erg, Faap24, Ccnt2, Tsn, Asxl1, Abcc4, Nptxr, Popdc2, Tor1aip1, Alb, Bmpr1a, Pxmp4, Isg20l1, Oxr1, Chd4, Pts, Mecom, Man2a1, Clic2,
Pld2, Srrm2, Zeb1, Cyp51, Klf4, Med19, Lrp6, Prkaa2, Atp6v1a, Abcc1, Smad5, Hao2, Rnls, Gatad2a, Chst10, Plpp3, Brd2, Pecr, Cideb, Xylb, Ak3, Cd47, Tob2, Bmpr2, Cdc42,
Ddx24, Cipc, Pabir1, Cavin1, Psma4, P4ha1, Gpatch8, Foxa3, Casr, Utp3, Gldc, Alas2, Klf6, Enpp1, Inhbe, Bach1, Eps8, Mef2a, Dapk1, Acp2, Rpp14, Msl2, Ppp3ca, Prelid1, Wbp1l,
Mtdh, Ppp4r3a, Tcf4, Ddx6, Top1, Maf, Map3k12, Bend5, Syt17, Baat, Gda, Capn15, Cnot7, Eif3a, Copz1, Sars1, Mrpl18, Clp1, Ctsl, Stat3, Tacr1, Gpr21, Sertad2, Atp6v1c1, Pgap6,
Trrap, Hmga2, Vps51, Clcn1, Stt3b, Cldnd1, Mrpl45, Kcna2, Agtrap, Pgap2, Psmd4, Usp2, Ube2g1, Tsc22d2, Plagl1, Adap2, Magt1, Cblb, Cpne3, Mag, Pum1, Mau2, Mpp1, Ptprj, Slc4a4,
Slc17a5, Sc5d, Arhgef12, Rbsn, Prlr, Acsl1, Il6st, Rfc5, Glod5, Dgkg, Tsc22d4, Prph, Adora3, Ppargc1a, Pkd2, Espn, Irf2bpl, Rcor1, Camk2g, Csde1, Etv5, Ipmk, Gsta2, Abi1, Slc22a12,
Nfib, Paics, Nsmaf, Papola, Cdc50a, Acta2, Ednrb, Banf1, Apoc1, Marcks, Creg1, Hipk2, Pdpk1, Dnajb9, Asic3, Rassf5, Cyp26b1, Rai14, Mgat3, Gapvd1, Ube2b, Myo9b, Sfxn5, Kmt2e, Mtmr9,
Lamp2, Scn4a, Papss1, Palm2akap2, Qki, Pdp2, Trio, Uty, Araf, Dcn, Nup214, Adipor2, Mrps5, Bcr, Bckdhb, Pdia3, Kdm5b, Itm2c, Zbtb7a, Cpd, Rnf166, Src, Klf7, Secisbp2l, Galm,
Kmt5a, Dyrk2, Tmed7, Dusp2, Dao, Hip1, Ybx1, Cdkn1c, Pdlim5, Galnt2, Dnajc3, Nt5e, Sert1, Alcam, Add3, Hspa5, Cisd2

Down-regulated or lower (333):
Furin, Pole4, Dstn, Fh, Csrp1, Sdhb, Iah1, Wbp2, Tcp1, Cycs, Atp5f1c, Fmc1, Lactb2, Serp1, Slc22a18, Anpep, Hmgn1, Mrps23, Pbld1, Gamt, Ndufb10, Gabarap, Slco1a1, Atp6ap2, Eif4a1,
Dio1, Chpt1, Psat1, Cnn3, Atp5po, Uqcrc2, Smagp, Mpc1, Col4a1, Anxa1, Rps17, Rpl29, Npc2, Cndp1, Ppp1cc, Defb1, Gstp1, Rps3a, Col4a5, Gsta3, Taldo1, Cyb5a, Rheb, Plrg1, Gnb1,
Gclm, Mrpl17, Ankrd13c, Folr1, Nit2, Guk1, LOC103690178, Rnasek, Ccni, Ldha, Sod1, Pgk1, Pnpla2, LOC690109, Ethe1, Rps19, Comt, Dnpep, Rpl10, Nudt4, Slc37a4, Atp5mc2, Vdac2, Hsbp1, Thnsl2,
Rps8, Tspan3, Tbca, Ndufa3, Rack1, Slc25a3, Rpl32, Rps6, Decr1, Plekhb2, Slc38a2, Rpl23, Srsf5, Ndufa5, Acaa1b, Tns1, Abhd14b, Apcs, Dpp4, Ahcy, Agrn, Psme1, Epcam, RGD1561181, Coa5,
Crtap, Atp5f1a, Acadl, Cmbl, Tsc22d1, Rab11a, Lamp1, Gdi2, Psma1, Sdhd, Adh1c, P4hb, Umod, Snx5, Herpud1, Etnk1, Anxa5, Txn1, Bcap31, Tmlhe, Samm50, Sdcbp, Selenof, Agxt2, Pttg1ip,
Hnrnpk, Ldhb, Ppp1cb, Idh3g, Hadh, Snw1, Mrfap1, Haao, Slc3a1, Nme2, Rab29, Psmb7, Smpd1, Hspa8, Calm2, Cxcl12, Atp5mc3, Mdh2, Nfe2l2, Stmn1, C1qbp, Rps20, Smim7, Tmbim6, Nnt,
Cisd1, Slc22a1, Cox7b, G0s2, Hnmt, Cd63, Degs1, Mtmr6, Dnaja2, Gclc, Eci3, Slc22a2, Osgin1, C18h18orf32, Rbp1, Sypl1, Spcs3, Tmem252, Ugdh, Akr1a1, Myh9, Acsm2, Oxa1l, Galnt11, Ndrg1,
Gatm, Atp5f1d, Grpel1, Hspe1, Bex3, Hnrnpm, Pgam1, Cops9, Fxyd2, Clk4, Ezr, G6pc1, Plac8, Fbp1, Calb1, Uso1, Lrp2, Egf, Emc3, Hadhb, Ndufb11, Mgp, Cib1, Cd74, Adss2,
Igfbp5, Churc1, Ddc, Rida, Odc1, Khk, Fmo1, Lamtor1, Scoc, Rmnd5a, Cela1, Ccdc47, Cltrn, Ivns1abp, Acadm, Acss2, Micos10, Kgd4, Pfdn5, Plpbp, Spp1, Ldhal1, Eif4g2, Clpx, Cmpk1,
Btf3, Tprg1l, Lrpap1, Bpnt1, Ndufb5, Rbm39, Dhtkd1, Bri3, Ggh, Acaa2, Pck1, Sptbn1, Slc25a10, Calm3, Tmem50a, Atp5pb, Slc19a1, Tceal9, Mccc1, Zfand6, Ostf1, Prdx1, Gpx3, Pnp, Tmed2,
Upb1, Cryz, Rnf5, Uqcrh, Tff3, Klk1b3, Sparc, Mgst1, Ndfip1, Tst, Rraga, Atp5mc1, Rpl39, RGD1564906, Esd, Prdx2, Dram2, Phb2, Mat2b, Krt7, Hprt1, Bzw1, Rpl6, Aldh6a1, Selenop,
Spp2, Enpep, Grhpr, Sostdc1, Tpt1, Mrps33, Scp2, Cdo1, Jun, Higd2a, Tgoln2, Acy1, Cubn, Fhl1, Cltc, Anp32e, Atp1b1, Eif5, Ndufs7, Eef1b2, Kiaa1191, Pah, Bkgd, Rps11, Hacl1,
Tmem14c, Mrps35, Vps29, Cstb, Chd1l, Msrb1, Copa, Pccb, Nat8f3, RT1-Da, Ppp2r1b, Acox1, Nherf1, Pcbp1, Mif, Cryab, Cyp2e1, Use1, Srsf11, Snx3, Sub1, Vmp1, Aadat, Akr7a3, Itpa,
Rpsa, Nit1, Rps15, Maf1, Dcxr, Cth, Vdac3, Auh
